Organism: Homo sapiens
Source: Harmonizome dataset CMAP Signatures of Differentially Expressed Genes for Small Molecules
Set type: small molecule perturbation
Association: gene-small molecule associations by differential expression of gene following small molecule perturbation
Measurement: gene expression by microarray

Increased expression (97):
ANKRD27, FAM169A, UBE2O, SOX21, PPP1R3D, KLF6, APPBP2, MYL3, SLC7A11, CST8, KIFAP3, SMO, ADAMTS12, HSPA1A, SCAMP1, UGDH, SCD, HINFP, RNF216, VEGFA, MYL4, DUS2, DELE1, PHLPP2, GCLM,
LRP12, LENEP, GALR3, DPP4, RAB3GAP2, TRIM16, SHFL, TFF3, SORBS3, SOCS5, TPMT, CDK17, EIF5B, HSPH1, ANGPTL4, BICD2, GNA12, TFDP2, CFD, SGTA, TPST2, KDM4B, NIPAL2, STAM2, NRP1,
PLIN2, AMIGO2, DNAJB4, AP1AR, GIMAP5, BTBD2, CCDC85B, PDCD4, SERPINH1, SLC1A3, SPDEF, NAB2, DNAJC24, BICD1, STRN3, RNMT, SIK2, SAT1, LUZP1, PNPLA4, AQP6, G3BP1, SPEG, RAB2A, ABHD3,
HOXC4, PCGF1, DDX23, SMYD5, EFNB3, FABP4, CROT, USF2, BRF1, TMC6, ZFP36, PPP1CB, MAPK3, MAP4, LRRC1, CD8A, ATG13, ABHD6, DNAJB14, HMOX1, ALDH3A1, PIGQ

Decreased expression (98):
- ABHD11 (abhydrolase domain containing 11)
- ADAP2 (ArfGAP with dual PH domains 2)
- AGRP (agouti related neuropeptide)
- AIPL1 (AIP like 1 HSP90 co-chaperone)
- ANXA2P1 (annexin A2 pseudogene 1)
- APBB3 (amyloid beta precursor protein binding family B member 3)
- APOB (apolipoprotein B)
- ARHGEF15 (Rho guanine nucleotide exchange factor 15)
- ARHGEF28 (Rho guanine nucleotide exchange factor 28)
- ARSB (arylsulfatase B)
- AVPR1B (arginine vasopressin receptor 1B)
- BCL2L14 (BCL2 like 14)
- CA14 (carbonic anhydrase 14)
- CAV3 (caveolin 3)
- CCZ1 (CCZ1 vacuolar protein trafficking and biogenesis associated)
- CD79A (CD79a molecule)
- CHST7 (carbohydrate sulfotransferase 7)
- CYP2C19 (cytochrome P450 family 2 subfamily C member 19)
- DHRS11 (dehydrogenase/reductase 11)
- DOCK1 (dedicator of cytokinesis 1)
- DRP2 (dystrophin related protein 2)
- DUSP8 (dual specificity phosphatase 8)
- ECHDC2 (enoyl-CoA hydratase domain containing 2)
- EPX (eosinophil peroxidase)
- GALNT6 (polypeptide N-acetylgalactosaminyltransferase 6)
- GAS8-AS1 (GAS8 antisense RNA 1)
- GNB3 (G protein subunit beta 3)
- GNG4 (G protein subunit gamma 4)
- GP6 (glycoprotein VI platelet)
- GPR3 (G protein-coupled receptor 3)
- GPRC5D (G protein-coupled receptor class C group 5 member D)
- GPX2 (glutathione peroxidase 2)
- GRAMD4 (GRAM domain containing 4)
- H2AC25 (H2A clustered histone 25)
- HSD17B3 (hydroxysteroid 17-beta dehydrogenase 3)
- HSPB6 (heat shock protein family B (small) member 6)
- IFNA4 (interferon alpha 4)
- IVL (involucrin)
- KCNJ14 (potassium inwardly rectifying channel subfamily J member 14)
- KIAA1549L (KIAA1549 like)
- KIF5A (kinesin family member 5A)
- KIR2DL5A (killer cell immunoglobulin like receptor, two Ig domains and long cytoplasmic tail 5A)
- KIR2DS1 (killer cell immunoglobulin like receptor, two Ig domains and short cytoplasmic tail 1)
- KLHL1 (kelch like family member 1)
- KRI1 (KRI1 homolog)
- KRT1 (keratin 1)
- LIF (LIF interleukin 6 family cytokine)
- LIN7B (lin-7 cell polarity scaffold B)
- LINC01558 (long intergenic non-protein coding RNA 1558)
- LY6G6D (lymphocyte antigen 6 family member G6D)
- MFGE8 (milk fat globule EGF and factor V/VIII domain containing)
- MICALL2 (MICAL like 2)
- MT4 (metallothionein 4)
- MYLIP (myosin regulatory light chain interacting protein)
- NAAA (N-acylethanolamine acid amidase)
- NALF2 (NALCN channel auxiliary factor 2)
- NUDT11 (nudix hydrolase 11)
- NUDT2 (nudix hydrolase 2)
- OGFRL1 (opioid growth factor receptor like 1)
- OR7E156P (olfactory receptor family 7 subfamily E member 156 pseudogene)
- PACSIN3 (protein kinase C and casein kinase substrate in neurons 3)
- PCDHGB5 (protocadherin gamma subfamily B, 5)
- PCOLCE (procollagen C-endopeptidase enhancer)
- PDE8B (phosphodiesterase 8B)
- PF4 (platelet factor 4)
- PIK3C2B (phosphatidylinositol-4-phosphate 3-kinase catalytic subunit type 2 beta)
- PKD2L1 (polycystin 2 like 1, transient receptor potential cation channel)
- PLCG2 (phospholipase C gamma 2)
- PLGRKT (plasminogen receptor with a C-terminal lysine)
- PMEL (premelanosome protein)
- POLD4 (DNA polymerase delta 4, accessory subunit)
- PON3 (paraoxonase 3)
- RCVRN (recoverin)
- RHBDF1 (rhomboid 5 homolog 1)
- RHOBTB1 (Rho related BTB domain containing 1)
- S100A12 (S100 calcium binding protein A12)
- S1PR4 (sphingosine-1-phosphate receptor 4)
- SASH3 (SAM and SH3 domain containing 3)
- SHPK (sedoheptulokinase)
- SIPA1 (signal-induced proliferation-associated 1)
- SLC24A2 (solute carrier family 24 member 2)
- SLC28A1 (solute carrier family 28 member 1)
- SLC75A1 (solute carrier family 75 member 1)
- SPOUT1 (SPOUT domain containing methyltransferase 1)
- SRGAP2 (SLIT-ROBO Rho GTPase activating protein 2)
- ST6GALNAC2 (ST6 N-acetylgalactosaminide alpha-2,6-sialyltransferase 2)
- TMEM204 (transmembrane protein 204)
- TMEM209 (transmembrane protein 209)
- TNFRSF13B (TNF receptor superfamily member 13B)
- TNFSF13 (TNF superfamily member 13)
- TOM1 (target of myb1 membrane trafficking protein)
- TSHB (thyroid stimulating hormone subunit beta)
- TTR (transthyretin)
- UBQLN4 (ubiquilin 4)
- VGF (VGF nerve growth factor inducible)
- VSIG10 (V-set and immunoglobulin domain containing 10)
- ZNF532 (zinc finger protein 532)
- ZNF652 (zinc finger protein 652)

Gene list: docosahexaenoic acid ethyl ester-664
